# Cell-essential genes for growth in K-562

Organism: Homo sapiens
Source: BioGRID ORCS
Library: Avana-4 (CRISPRn, knockout, Cas9)
Format: Pool, positive selection
Genes scored: 19632
Analysis: MaGeCK
Study: Arroyo JD (2016), PMID 27667664

Authors used Annexin V to select for dead cells and sequence them for enriched sgRNAs, thus using positive selection to identify cell-essential genes

Hits (1218):
ABL1, ATP6V1B2, BUB3, RMP64, CCT3, CDC45, CHAF1B, CHEK1, INTS11, DYNC1I2, DYNLRB1, GINS2, GUK1, HSPE1, LETM1, LYRM4, MAK16, MCM5, MMS22L, NSF, PDRG1, PELP1, POLR2L, PPWD1, RNGTT,
RUVBL1, SMG1, TOMM22, TXNL4A, YARS1, DDX54, EIF1AX, FARSB, MRPS23, POLR3H, PPAN, PSMA6, PSMB3, SS18L2, TUBG1, VCP, WDR82, MASTL, NARS1, ATP6V0C, POLR3A, RRP12, CDC123, EIF2S3, PSMA3,
ATIC, CDK7, DBR1, DDX56, LTO1, PMPCA, POLR1A, PSMB6, REXO2, RFC3, SPC24, TUBB, UBA1, ATP6V1F, METTL17, NCBP2, NOP2, WDR18, WDR43, GGPS1, MARS2, PDCD11, PGD, ADSL, PUF60,
RPS16, SLC31A1, VPS54, UTP4, EIF4A1, ETF1, LARS1, RCC1, RPL7, RPS3A, RPS6, CDC16, COPS3, SSRP1, SEC61A1, AIRIM, MTPAP, RPL23A, FBXL5, NUDT21, GINS1, PKMYT1, RPL17, EEF2, EIF2B2,
NIP7, AARS1, HAUS5, MCM2, POLR2E, YRDC, COPS6, ELL, EXOSC4, POLR3F, SNAPC1, EPRS1, RPS29, TXNRD2, COPA, HSD17B12, PMF1, SAE1, BANF1, RAN, RPS13, RPL10, SNRPA1, EIF5A, CDC23,
SDHC, TANGO6, TINF2, TRNT1, IMP4, NDUFS1, PSMD14, SYS1, AURKB, CIAO3, NOL6, RABGGTA, SUPV3L1, UTP15, MRPL12, RPL31, ANKLE2, MRPL21, NOP56, RPS15A, SARS1, ARL2, ATP6V1A, CHMP6, MED30,
TOMM40, ORC6, POLR1C, AP2S1, PCID2, PHF5A, EEF1A1, SBNO1, SF3A1, PNPT1, BUD31, CEBPZ, WDR3, DDX10, EIF2S1, POP5, TAF5, GLRX5, MRPS6, CCT4, NEDD1, NUP160, RAB36, CHD4, GGTLC2,
BCR, CENPN, PAFAH1B1, RPP40, UBTF, KARS1, NOP16, BIRC5, BRIX1, UBL5, PRORP, NPIPB5, RPL18, NOP58, NDUFB9, TRIAP1, AIF1L, COPS5, LUC7L3, DTYMK, NUP133, WDR74, CTPS1, MIS18BP1, SRSF2,
NDUFA8, MRPL2, SNRNP200, TUBGCP2, RBBP6, GGT1, MARS1, POLD3, GARS1, PAF1, THAP1, PSMA4, PSMB4, TBCA, TRRAP, MRPS12, RPLP2, SDF2L1, ESPL1, FAU, ECT2, RPL4, SDHA, PSMA5, RPL29,
SF3B5, TSR1, DDX49, LRR1, SRP14, SSBP3, ZPR1, HARS2, CSTF3, RPL34, PRMT5, EXOSC8, BRF2, CDK9, RPL12, SF3A2, HMGB1, RPL23, TRPM7, NOL10, TRAPPC1, PRMT1, FABP5, CDC7, RAE1,
MRM2, GRB2, DNAJC11, XRCC6, DNM2, ESF1, HAUS1, MRPL49, SNRNP25, RPL18A, POLR2I, CPSF3, CPSF4, EIF3A, RPL24, RPL13A, EXOSC2, ATP6AP2, DDX55, RPS27, FDPS, ZNHIT2, DUT, COA6, NMD3,
FPGS, SSBP1, CENPK, ISCU, RPS4X, NCBP1, HCFC1, RPL27, SRSF1, MRPS2, ZBTB11, GMPS, DHX15, BMS1, SNRPD1, XAB2, EARS2, SNRPF, AIFM3, RUVBL2, RFC2, SLC30A9, GTF2E1, SMU1, RANGAP1,
MRPL3, WDR12, CHMP3, CTNNBL1, GPN3, RPA3, ZMAT2, NUP85, CCDC116, INTS3, RAD21, PSMB5, EIF1AD, MED1, CIAO1, MRPS10, SNAPC5, MCM6, DYNC1H1, WDR55, MED8, PAK1IP1, TRAPPC3, IMP3, MRPL10,
SARS2, GRWD1, ELP6, NIFK, RBM14, HARS1, DNAJC17, AQP7, GFM1, RPS2, NAE1, CLP1, TBCC, MEN1, MBTPS2, TAF6, CYCS, TSR2, SMC1A, FAM50A, KRT8, ZMAT5, GPN1, MED14, RBM8A,
UQCRFS1, PSMA1, MVK, KPNB1, DNAAF10, PI4KA, MVD, NAA15, MRPL16, ATP1B3, RPL11, ECD, PCNA, RNF103-CHMP3, RPS15, SNAPC2, METTL3, PELO, RPS23, RPAIN, MRPS31, EXOSC5, CSE1L, CDC37, ZRSR2,
CHMP2A, INTS7, SCFD1, TIMCC, NEDD8, NUTF2, NGRN, RPS9, HNRNPC, UFD1, CYB5B, NPM1, POLE2, NRDE2, SNAPC3, CFL1, CDCA8, MRPS14, PMPCB, SKP1, RRN3, FASTKD5, CHCHD4, SLU7, CFAP298,
PFAS, UBE2M, CPSF1, TFB1M, TOP2A, PRELID3B, PSMC1, MNAT1, PAM16, ANAPC11, IARS1, HSPA9, IARS2, SETDB1, MTG2, POLR3K, COX17, KANSL3, DCTN5, PITRM1, PWP2, TARS1, SF1, CHERP, NELFB,
UBA2, CINP, WNK1, H3-3A, SCAP, SRP54, ATP6V1G1, HNRNPK, SMCHD1, LSM2, PRELID1, RPL15, SMC2, LSM7, CLNS1A, MCM3AP, RPRD1B, TARS2, POLR3C, PSMA2, RBBP5, PFDN2, NAT10, RPL37, BAP1,
MAU2, NOC4L, URB1, CNOT1, DONSON, TAF1C, OSGEP, ISY1, NFS1, NDUFC2, SUMO2, DHX37, TFRC, SPC25, ZNHIT1, PSMD7, POLR2C, DSN1, PLA2G10, CNOT3, EFR3A, DHX33, HSD17B10, SOS1, LAMC3,
ATR, COX7C, UQCRH, KRR1, VPS26A, NDUFS5, NOL9, HIRA, SMARCB1, INCENP, NDUFB3, INTS4, NAA25, MMS19, POLR3B, SUN3, SAP18, MRGBP, CRKL, SEC13, VPS25, MRPS7, DNAJA3, DKC1, SRP68,
ATL2, HNRNPF, POLRMT, RABGGTB, SMC3, UBE2L3, TRMT112, NUP205, ZNF283, MRPS21, SRSF7, INTS9, SDHD, MRPS9, RPL13, OGT, MAD2L2, TIMM8A, AARS2, WDR48, HUWE1, ELP1, ACAD9, NSUN4, BRD4,
WDHD1, EIF2B1, MRPL4, TPI1, FAM86B1, EEF2KMT, MAPK1, PSMC6, TSSK2, PPA1, RPS8, POLR2B, MCM3, GEMIN5, CDK1, C22orf39, RBM17, YJU2B, MED17, TRUB2, PGK1, HAUS6, EEF1G, MIPEP, MRPL33,
DHFR, RFK, TSG101, PRPF31, PSMD2, UTP3, SAFB, CCT8, ABCE1, POLR2G, MRPL28, CYC1, CSTF1, MRPS16, PFN1, SNRPG, TUBGCP3, HDAC3, TOP3B, RPP14, RPL35, SNRPE, ATP6V1E1, ATP5F1E, RPS28,
PSMD13, RSL24D1, RPS14, WBP11, HSCB, MRPL45, RTCB, CIAO2B, SON, UBE2N, UTP20, MED19, POLE, H3C13, RPL10A, AQR, PHB2, DDB1, SNAPC4, TIMELESS, NDUFAB1, RPS20, AGAP5, GPKOW, MRPL24,
PRPF19, RPS19, COA7, MED4, PAICS, RSPH14, TUBGCP5, MED9, RPL5, LSS, AFG2B, PSMC5, E2F6, ATP5F1A, MRPS25, ACTL6A, SLC7A6OS, NELFCD, HMGCS1, SF3B3, HYOU1, GPN2, RBBP4, NPAT, RBM22,
XPO1, YARS2, NDUFB10, CR1L, TAF5L, USP5, YPEL1, URI1, PAXBP1, PYROXD1, RPL9, QARS1, TOMM20, ERH, TCP1, SNRPB, CIAPIN1, CHCHD1, DDX6, NHP2, TXN, GOLGA6L10, MCM7, CCT6A, COMT,
RPL32, FAM78A, RFC5, CRNKL1, SNRPC, SNRNP35, GINS4, XRCC3, SMC4, AHCY, NDUFS2, ROMO1, HTATSF1, COX6C, PSMA7, MRPL55, TONSL, PPP2R3C, LEO1, NPLOC4, ATP5ME, MRPL35, NCAPG, MRPL51, COPS8,
MRPL44, RPL14, MYC, EXOSC6, MCRS1, RPL6, LARS2, BUB1, COPB2, UBA3, LMO2, GPS1, DDX41, IK, NSL1, PGAM1, YDJC, WEE1, IGLL5, THOC7, SHMT2, TTC27, ST20, PRKAA1, WDR83,
TIMM13, MOCS3, TBCB, SLC35B1, SDE2, RIC1, FBL, RIOK1, PRPF8, ZC3H8, UBE2I, SCO2, CCT2, KIF4A, RPL3, TARDBP, DNAJC19, XRN2, RPL39, DDX51, YEATS4, ANAPC13, UBE2S, SNRPD2, ELOB,
LDB1, FXN, MRPS28, PPIE, CENATAC, MRPL41, SDHB, RPS25, SMG6, VPS51, POU5F1B, NOLC1, NRBP1, NOP10, LIPT1, MRPL1, RBM39, NOL11, CPSF2, WDR5, ZNF74, TXNRD1, PPIL2, HSP90AB1, HNRNPH1,
ILF2, BYSL, FCGR1BP, MRPL32, AGPAT5, CSNK2B, MRPL13, PPP4C, MED6, DGCR6L, CWC22, PSMB2, RPA1, PPP1R2, MCM4, EP400, MRPS18B, YJU2, MRPL23, MED15, BDP1, HEATR1, UQCRB, RPP30, GAPDH,
VARS1, MRPL57, MRPS22, BUD23, ALG11, TFIP11, SPOUT1, CCNH, RPTOR, MCUR1, TOPBP1, IFITM3, ANAPC1, RSL1D1, NOL12, SASS6, NMT1, EIF3E, NDUFB2, MRPL50, TLN1, RBMX, PET117, SSU72, BRF1,
NOA1, MRPL17, ATP6V0B, PABPN1, EIF6, MED24, POLD1, GBF1, SRSF10, NPIPB6, SETD1A, ALDH18A1, FMC1, STN1, UQCRC2, CDC40, FEN1, RACGAP1, CDC27, METTL16, RPS27A, FAM32A, RIMBP3, DNM1L, MEPCE,
MIS18A, HIC2, DNAJC9, WDR7, INO80, CENPA, POP1, CCDC86, CLTC, GRPEL1, SLC7A5, GINS3, RRP7A, PHB1, ARMC7, MAGOH, RPS11, INTS5, CDC73, NCAPH, MRPL15, SYMPK, SRSF3, SNRNP40, DHX35,
WAC, SUPT6H, TTC1, UTP23, MTHFD1, NOC3L, PKD1L1-AS1, GPI, EIF5AL1, RPL21, PRPF39, ATP1A1, TBCD, INTS2, LSM8, LINC02860, COPS4, EIF4B, GTF3C5, DCTN2, MRPL39, LSG1, DPAGT1, TRAPPC11, SEPTIN5,
POTEG, RPS21, RFC4, FAM133B, ARRDC1-AS1, DLST, COPZ1, SPDYE1, GTF2IRD2B, ISCA2, YTHDF2, SKIC8, MCMBP, GTF2A2, IFITM2, RPL7L1, CARS1, MRPL30, AP2M1, QRFP, RTRAF, NDUFC1, COX7B, POT1, UPF1,
RPAP2, TSEN54, LONP1, MRPL38, ESS2, MAPK14, POLA2, GART, ACTR1A, COX15, VPS52, COX4I1, DHX8, MICU1, LRRC37A, PRC1, PCBP2, PSMB7, RPL28, RPL26, EXOSC3, PRPF38B, SINHCAF, CDK11A, ALG14,
NXT1, ANAPC10, SUPT16H, HINFP, GEMIN6, CACTIN, RNPC3, MRPS24, RTEL1, GFM2, NANOG, GTF3C1, HNRNPL, KRTAP4-2, NDC80, SUPT5H, PPP1R8, RPN1, NLE1, LRRC37A3, DHX38, GAB2, CTCF, VPREB1, PRPF38A,
DDX19A, TAF1D, WDR77, DAP3, MRPL34, ARIH1, KRI1, RIOK2, ATP6V1C1, PNN, RPL7A, SLIRP-OT1, THOC1, DARS1, UTP18, MYBBP1A, SEM1, EIF3G, AMD1, TAMM41, MRPS27, MTREX, MTERF3, RPL36A, CCDC47,
MRPS26, HSPD1, PTPA, BAZ1B, VIRMA, NBPF11, GTF2B, ZNF280B, RPS3, CUL1, PPAT, RAD51, METAP2, PDE8B, PRIM1, PPP1R10, CTR9, NDUFA10, SHQ1, RNF113A, SPCS3, AGAP9, AURKA, TUBGCP4, EXOSC7,
PPM1F, SFPQ, VN1R2, SAP30BP, ISCA1, SLC20A1, TRAPPC8, MRPL37, VMA12, VPS28, RNPS1, NFRKB, PTPN1, TCEANC, HACD2, ANAPC2, NUF2, ZNF830, TIMM44, TAF7, TIMM23, EIF2S2, SACM1L, PREB, FDFT1,
SF3B4, EXOC3, DMAP1, CWF19L2, RPS18, CENPW, PES1, HAUS4, TPT1, ABCB7, ZNHIT3, RPLP1, SLC16A1, DPH3, PCF11, NSMCE4A, ASF1A, INTS1, SRRT, EIF3F, POLR2D, COQ2, ARVCF, ATP5MF, POLR1B,
DHX30, COA3, SLC25A3, KANSL1, COQ4, LSM4, SOD2, TCERG1, SENP6, ANAPC15, COA5, TRAPPC5, SNRPD3, POLR2A, PPIA, POLR2H, BRD8, ERAL1, CRYBB3, CMAS, WARS1, COPB1, AK6, VARS2, NOL7,
GTF2H1, CTDP1, LRPPRC, MED16, NACA, EIF2B5, NAMPT, MRTO4, NANP, NONO, AAMP, PABPC1, NBPF10, RPAP3, LAS1L, DAD1, IMPDH2, RANBP1, BRD7, ATP5MF-PTCD1, PTPN23, CHCHD2, CRLS1, MED11, NOPCHAP1,
PRAME, MRM3, MTBP, FOXRED1, NUP43, PRPF40A, SNU13, CTU1, SRSF11, BHLHA15, MED21, USP39, RPAP1, TUBB4A, ZBTB35, CHAF1A, IBA57, TOMM7, MTOR, THOC2, GTPBP4, TSPAN14, GTPBP10, RCL1, PRPF18,
GLUL, TRAPPC4, CCNK, POLR3E, RBM19, MED26, U2AF1, PSMG4, CLEC17A, TRAIP, JTB, PRPF4, GZMK, NUTM2A, CEP97, IGBP1, DBF4, SRCAP, NR2F2, ATP5F1B, CBFA2T3, SDC1, USP36, RBMX2, OR4F21,
GTF2A1, JMY, NEURL2, QRSL1, RPL35A, NCOR1, DPY19L2, KIN, PTPN11, ACOT12, YAE1, URB2, MRPL9, UBC, TRIM28, PIP, SNRNP27, DDX20, RCOR2, MTIF3, UTP14A, NOL8, RBMXL1, NUP214, METTL14,
COQ3, RPUSD4, DDX24, RPE, COXFA4, PISD, OR7A17, WDR33, THOC5, RPL38, GTF2H4, CPAMD8, MRPL47, ANXA8L1, PRPF6, RPL8, GIT1, ST13, RAD17, MRPS5, ARFRP1, KLF14, KIF11, MRPL27, PPIAL4D,
MDN1, SPATA31A6, TFB2M, TFDP1, OTOP1, CNN2, HJURP, THG1L, DDX23, ZCRB1, GTF3A, YKT6, IKZF3, FCF1, RTF2, NUP107, NAPA, SNAP29

Cells: K-562 (Chronic Myeloid Leukemia Cell Line)
Setup: Timecourse, 6 Days
Phenotype: viability
